eucatropine-4316
Homo sapiens, Harmonizome dataset CMAP Signatures of Differentially Expressed Genes for Small Molecules

Set type: small molecule perturbation
Association: gene-small molecule associations by differential expression of gene following small molecule perturbation
Measurement: gene expression by microarray

Increased expression (100):
SLC13A1 BMPR1B MNMIP1 TNS1 LGALS8 RNASE2 INO80D ZNF214 ZMYND10 AKT2 DEPDC5 DGCR8 DNAJB5 REST NUMA1 KDM4B GRM7 HSPG2 GABRB2 EFNB3 MOBP GGT1 POU2F2 SLC2A1 BCL2L1
CEACAM7 SMO SRRT CTDSPL DAAM2 DTNA CRTC1 WIZ MARK2 RPS28 HIP1 DNAJA4 MUC4 EGFL7 ZNF639 NFKBIB DGCR2 JAK3 RELB TMEM259 SERPINA1 CAMK4 ALOXE3 CCR4 GTPBP1
TIMP3 NKX2-5 LRCH4 MTHFR RRH SMPD2 MAPRE3 ABI2 PRB3 IL32 POU2F3 GAD2 TP53I11 CRLF1 SYCE1L SH3PXD2A SOX21 COL6A1 MAN1C1 CYBB RASL11B PASK U2AF2 SRC SELL
NUDT7 FBXW10B CORO7 PBX1 SYT17 PKNOX2 RFX2 DDX51 AIRE ATAT1 CACNA1I DNMT3A KREMEN2 GLYR1 INO80B SUPT6H PCDH11X OR7A17 SH3BP2 BTBD18 SLC48A1 PBXIP1 CFAP69 ARID4B PLCL2

Decreased expression (99):
- A1CF (APOBEC1 complementation factor)
- ATG10 (autophagy related 10)
- BCL11B (BCL11 transcription factor B)
- BRIP1 (BRCA1 interacting DNA helicase 1)
- C1orf54 (chromosome 1 open reading frame 54)
- CD101 (CD101 molecule)
- CD53 (CD53 molecule)
- CENPO (centromere protein O)
- CHST8 (carbohydrate sulfotransferase 8)
- CLBA1 (clathrin binding box of aftiphilin containing 1)
- CLCN6 (Cl-/H+ antiporter 6)
- CLN6 (CLN6 transmembrane ER protein)
- CNTN1 (contactin 1)
- COL21A1 (collagen type XXI alpha 1 chain)
- DBF4B (DBF4B-CDC7 kinase regulatory subunit)
- DOK5 (docking protein 5)
- DYNC2H1 (dynein cytoplasmic 2 heavy chain 1)
- EDIL3 (EGF like and discoidin domains 3)
- EMSY (EMSY transcriptional repressor, BRCA2 interacting)
- ENTPD7 (ectonucleoside triphosphate diphosphohydrolase 7)
- FLCN (folliculin)
- FMOD (fibromodulin)
- FOXC1 (forkhead box C1)
- FZD10 (frizzled class receptor 10)
- GALNT14 (polypeptide N-acetylgalactosaminyltransferase 14)
- GLB1L (galactosidase beta 1 like)
- GNA14 (G protein subunit alpha 14)
- GNG4 (G protein subunit gamma 4)
- GRK3 (G protein-coupled receptor kinase 3)
- GUSBP3 (GUSB pseudogene 3)
- H3C3 (H3 clustered histone 3)
- HOXA2 (homeobox A2)
- HOXB2 (homeobox B2)
- HOXC10 (homeobox C10)
- HOXC5 (homeobox C5)
- IDI2-AS1 (IDI2 antisense RNA 1)
- IFIT2 (interferon induced protein with tetratricopeptide repeats 2)
- IFNA14 (interferon alpha 14)
- IKZF5 (IKAROS family zinc finger 5)
- ITK (IL2 inducible T cell kinase)
- KBTBD11 (kelch repeat and BTB domain containing 11)
- KCNN1 (potassium calcium-activated channel subfamily N member 1)
- KRT6B (keratin 6B)
- LOC257152
- LRRC37A3 (leucine rich repeat containing 37 member A3)
- LRRK1 (leucine rich repeat kinase 1)
- LSM14B (LSM family member 14B)
- MAGEA6 (MAGE family member A6)
- MAGEH1 (MAGE family member H1)
- MANEA (mannosidase endo-alpha)
- MAP3K2 (mitogen-activated protein kinase kinase kinase 2)
- MED31 (mediator complex subunit 31)
- MICALL2 (MICAL like 2)
- MYOZ3 (myozenin 3)
- NDUFAF7 (NADH:ubiquinone oxidoreductase complex assembly factor 7)
- NID2 (nidogen 2)
- NSUN6 (NOP2/Sun RNA methyltransferase 6)
- NUP42 (nucleoporin 42)
- ODF2 (outer dense fiber of sperm tails 2)
- OSBP2 (oxysterol binding protein 2)
- PCDHGB5 (protocadherin gamma subfamily B, 5)
- POLL (DNA polymerase lambda)
- POLR1F (RNA polymerase I subunit F)
- POM121L2 (POM121 transmembrane nucleoporin like 2)
- PREX2 (phosphatidylinositol-3,4,5-trisphosphate dependent Rac exchange factor 2)
- PRR15L (proline rich 15 like)
- PRSS53 (serine protease 53)
- QSER1 (glutamine and serine rich 1)
- RAB23 (RAB23, member RAS oncogene family)
- RNF39 (ring finger protein 39)
- RPRM (reprimo, TP53 dependent G2 arrest mediator homolog)
- S100A3 (S100 calcium binding protein A3)
- SERGEF (secretion regulating guanine nucleotide exchange factor)
- SGPP1 (sphingosine-1-phosphate phosphatase 1)
- SLC16A10 (solute carrier family 16 member 10)
- SLC25A21 (solute carrier family 25 member 21)
- SLC25A40 (solute carrier family 25 member 40)
- SMAD5 (SMAD family member 5)
- STARD5 (StAR related lipid transfer domain containing 5)
- TAF13 (TATA-box binding protein associated factor 13)
- TBL1XR1 (TBL1X/Y related 1)
- TEP1 (telomerase associated protein 1)
- TNFSF12 (TNF superfamily member 12)
- TTLL7 (tubulin tyrosine ligase like 7)
- UBTD1 (ubiquitin domain containing 1)
- UNKL (unk like zinc finger)
- VN1R1 (vomeronasal 1 receptor 1)
- VPS35L (VPS35 endosomal protein sorting factor like)
- WDR25 (WD repeat domain 25)
- XRCC1 (X-ray repair cross complementing 1)
- ZNF225 (zinc finger protein 225)
- ZNF253 (zinc finger protein 253)
- ZNF571 (zinc finger protein 571)
- ZNF652 (zinc finger protein 652)
- ZNF711 (ZFX family zinc finger ZNF711)
- ZNF74 (zinc finger protein 74)
- ZNF76 (zinc finger protein 76)
- ZNF767P (zinc finger family member 767, pseudogene)
- ZNF770 (zinc finger protein 770)
